Set: CPC006 VCAP 24H-osi-906-10.0
Species: Homo sapiens
Database: Enrichr library LINCS L1000 Chem Pert
Set type: genes differentially expressed after treatment with a drug or compound
Resource: https://clue.io/

Up-regulated or higher (17):
ABHD2 BLK BRD4 CCHCR1 CCNA2 CENPS FAM184A FGFR4 GBE1 HIP1R KLK8 MIR9-1HG PPID PPP1R17 PTPN13 TCEA2 ZWINT

Down-regulated or lower (35):
ABR, ADCY1, ALOX12, ALOX12B, ANO10, ARAP3, ARL1, ATP6V1D, BATF, BDH2, CAPN11, CD86, CDC16, CIAO3, CLOCK, DAXX, DDX19A, EED, FOLH1, FUT2, GABRG2, GK, GMNN, GPX1, GPX7,
GTF2A1, GUCY1A2, ITGA2B, OXCT1, PSME2, SACK1E, TRAM2, TUBB6, ZNF839, ZNRF4
